Set: Mefenamic Acid-93 mg/kg in Corn Oil-Rat-Kidney-3d
Species: Rattus norvegicus
Database: Enrichr library DrugMatrix
Set type: genes differentially expressed in rat or human cells and tissues after a compound
Resource: https://ntp.niehs.nih.gov/drugmatrix/

Up-regulated or higher (295):
Wdr13, G3bp2, Bach1, Pabir1, Use1, Fam120a, Ctss, Pcca, Xylb, Uso1, Tm9sf1, Acta2, Dusp2, Calb1, Cfl1, Hspb6, Kmt2b, Gpm6a, Ppp1r1b, Nid2, Cmc1, Tff3, Pyroxd2, Cxcl10, LOC103690178,
Umod, Cryz, Cyp4a8, Upb1, Tln1, Sptbn1, Dus1l, Lgals3bp, HIST1H4B, Ovca2, Cox18, Gal, Slc25a33, Hnmt, Cdc50a, Mag, Slc29a3, Mrfap1, Barhl1, Fcgrt, Cstb, Apoa1, Trak1, Spsb1, Tln2,
Cldn3, Sod1, Abhd14a, Macroh2a1, Churc1, Papolb, Retsat, Arhgap27, Epcam, Alas2, Pts, H1f0, Glod5, Agpat1, Furin, Sccpdh, Psme1, Chd1l, Smtn, Gc, Mapk6, Atp6v1h, Stmn1, Abcb10, Eps8,
Bzw1, Snx5, Rraga, Cox5a, Gpx3, Stk10, Ctsh, Hmga2, Smpd1, Ppp3ca, Rnf128, Agrn, Prdx2, Herpud1, Cdo1, Egln1, Dab2ip, Tsc22d4, PTHR1, Csad, Rab11fip5, Laptm4b, Emc3, Plec, Gabrp,
Rab2b, Tsc22d3, Tacr1, Itgb1, Fmo1, Myh9, Dio1, Ghdc, Mat2b, Macrod1, Uqcrh, Etnk1, Aspg, Ip6k1, Clcnka, Prlr, Glul, Tob2, Plcg1, Rnf19a, Slc22a2, Stt3b, Naxe, Gpha2, Cpeb4,
Itprid2, Ankrd46, Cnpy3, Fkbp5, RT1-DMb, Jtb, Akr7a3, Cib1, Rin2, Pecr, Swi5, Cdv3l1, Acp5, RGD1564906, Enpep, Gsta2, Ppp3r1, Mrpl46, Bri3, Tmed9, Me1, Xpo7, Ap2m1, Dpp4, Spp1,
Aif1, Dlc1, Anapc5, Gda, Slco1a1, Serpina3c, Purb, Fhl1, Khk, Tsc22d1, Septin4, S100a1, Rarres2, Vps51, C17h6orf62-ps1, Tspan3, Resf1, Coa5, Apoc1, C1qbp, Immt, Pttg1ip, Fbl, Gclc, Nit1,
Ctsl, Dsp, Ypel3, Kcna2, Sert1, Acadl, Eif5, Pnpla2, Ccn2, Vim, Rtl8a, Slc6a18, Rps8, Hp, Cisd1, Atp2b1, Wbp2, Smad5, Lamp1, Rrp7a, Psmd4, Ddx6, Prpsap2, Txndc12, Atp6ap2,
Acaa2, Aadat, Tmem50b, Ndufb11, Thada, Hnrnpk, Slc38a2, Baat, Cpt1a, Tmed10, Zfc3h1, Inhbe, Rps3a, Hipk1, Cdh1, Itpa, Pck1, Gldc, Slc25a3, Tmed2, Stat3, Cnn3, Tpt1, Rnpep, Popdc2,
Urod, C1qa, Creg1, Ifngr1, Acss2, LOC366772, Pgap6, Tnfrsf12a, Rapgef5, Cdkn1a, Mmp2, Calm2, Ppp2r1b, Baiap2, Mrps7, Cryab, Fxyd2, Tmem50a, Gstm1, Hdac6, C1qc, Gss, Psmc1, Ednrb, Gclm,
Ahcy, Mettl3, Eef2, Crem, Farsb, Adora3, Chst10, Bckdk, Btbd2, Klf9, Nherf1, Prph, Atp5mf, Ldha, Ppfia4, Psma6, Anxa1, Guk1, Bpgm, Mecp2, Gpc1, C1qb, Tsku, Gnb1, Pcolce,
Alb, Ube2b, Per1, Usp2, Col4a1, Nlgn2, Dpp7, Rab29, Cnot2, Egf, Mgp, Snx3, Wdr12, Gnptg, Haao, Itm2c, Tmem252, Rheb, Pgam1, Hrg

Down-regulated or lower (305):
Nudt7, Klk1b3, Timm10, Actr10, Ezr, Eif4g2, Tfrc, Kank1, Tbca, Nedd8, Uqcrc2, Ehhadh, Rbis, Rida, Gdi2, Sf3b2, Snx6, Acaa1b, Snx2, Ankrd13c, Card19, G6pc1, Inmt, Cndp1, Psmb7,
Mgat3, Cmbl, Dnaaf9, Tnfsf13, Pgrmc1, Pfdn5, Ldhal1, Camk2n1, Wfdc2, Ndufa5, Hadh, Chordc1, Slc16a1, Cyb5a, Calm3, Hmgn1, St3gal6, Emc10, Aifm1, Camk1, Selenop, Sostdc1, Fuom, Hsd11b2, Coprs,
Fbln5, Slc22a1, Sdhb, Rbp1, Rpl23, Nedd4, Sdf4, Lamtor2, Nfe2l2, Osgin1, Slc4a4, Gstt3, Snrnp27, Btf3, Acat1, Rangrf, Tmlhe, G0s2, Galnt11, Maf, Rpl10, Rpl39, L3hypdh, Skap2, Dstn,
Fn3k, Mcee, Grhpr, Hnrnpf, Vegfa, Slc40a1, Plac8, Txn1, Ranbp1, Cxxc5, Afg3l2, Crym, Rpl10a, Rilpl2, Pgk1, Atp6v0e2, Dynll2, Krt7, Tmem126a, Anp32a, Decr1, Selenbp1, Gatm, Ccl2, Manf,
Hspa5, Ndufb10, Cltrn, Dao, F3, Hspe1, Slc3a2, Micos10, Lrp2, Selenof, Pah, Pacc1, Chchd3, Tmem204, Igfbp5, Sephs2, Mpc1, Jade1, Emc2, Fbp1, Tram1, Atp5mc1, Lamp2, Bmp4, Bola3,
Kgd4, Cd48, Pdzk1ip1, Ak3, Cmpk1, Mrps12, Mrpl28, Gem, Erlin1, Nudt16l1, Ndufb5, Ndufv2, Marcks, Defb1, Tagln2, Fos, Bend5, Rpsa, Srsf5, Mrpl50, Bdh2, Anapc11, Fahd2a, Txndc15, Bmal1,
Cd2bp2, Phb2, Gng13, Agtrap, Mtx2, Yipf1, Atp5f1a, Cx3cl1, Fmc1, Prodh2, Rnasek, Ptpn11, Hao2, Ciao2a, Olfml1, Zfp36l2, Mpnd, Tmem183a, Cept1, Acsm2, Mrpl15, Scoc, Samm50, Snrpb, Pfdn1,
Uhrf2, Tmem147, Dram2, Tardbp, Msl3, Ing4, Sumo3, Thap4, Hikeshi, Ncbp1, Ces1c, Gspt1, Btg2, Apoe, Wdr83os, Gstp1, Tm9sf2, Rab5if, Arpc1a, Sft2d1, Arl1, Slc25a25, Mtch2, Psph, Txnip,
Zfp36l1, Glmp, Aspa, Rhoc, Gsta3, Slc25a52, Dhrs1, Parp16, Plpbp, Ptgds, Ssr2, Mccc1, Mrpl41, Rpl6, Trim35, Tmpo, Tubb4b, Tst, Slc7a9, Calml4, Cyp2e1, Washc3, Slc3a1, Abcf2, Rpl12,
Comt, Pcbp1, Atp5po, Id3, Iah1, Ephx2, Prdx1, Esd, Psmb3, Cops9, Nrep, Ctnnal1, Mrpl42, Eef1b2, Cs, Psme4, Cpq, Timm13, Hsbp1, Crtap, Akr1a1, Atp1b1, Tpp1, Plpp2, Rps6,
Ndufa10l1, RBMXRT, Folr1, Aldh6a1, Tns1, Anpep, Rps11, Vdac2, Atp5f1d, Acy1, Glb1, Hibadh, Pccb, Kctd6, Adi1, Hexa, Fth1, Cox7b, Park7, Tmem14c, Ubqln1, Ier2, Cycs, Rnaset2, Lactb2,
RT1-Da, Junb, Nit2, Bkgd, Mgst1, Cox7a2l, LOC302085, Ccdc126, Cd63, Efr3a, Grpel1, Mrps25, Rps19, Sdcbp, Psat1, Bud31, Jun, Mesd, Spp2, Ndrg1, Ran, Apcs, Thnsl2, LOC690109, Mrpl53,
Cd74, Dcxr, Fahd1, Plbd2, Plpp6
